Set: Thiethylperazine
Species: Homo sapiens
Database: Enrichr library LINCS L1000 Chem Pert Consensus Sigs
Set type: genes differentially expressed after treatment with a drug or compound
Resource: https://maayanlab.cloud/sigcom-lincs/#/Download

Up-regulated or higher (247):
COL10A1 EMX2 GNG11 CCS AKAP12 SLC3A1 CD40 TACSTD2 IGF1 FCHSD2 AGL IFI16 PALLD AQP1 CCNB1 ACOT7 CCNE2 COL14A1 ABCC4 TSPYL5 EGR2 PTGIS MAP4K4 FRMD4B FAM111A
PBX1 AMIGO2 RNASE6 MME PPP1R3C ATP10A FAP ECHDC3 ITGBL1 CYP4B1 TCF4 TRIB3 TAGLN LOXL1 TP63 NAGK MFAP5 IL32 MFAP2 SEMA5A RAB38 MYCL KRT6A CD93 MSMB
GRB14 BACH2 FBP1 FBLN1 HMGCS1 TNFSF10 DRAM1 EIF1AY VCAN LGALS2 SQLE BTG2 ZNF532 ZNF266 AQP3 KRT14 INHBA PFKP SERPINF1 COL11A1 RARRES2 SIRPA PGD HSPA8 CAPG
KDM5D SLC19A1 MSMO1 NRP1 NOX4 SETDB1 COBLL1 RGCC WASHC4 KRT13 MTMR11 SFRP4 HOXB2 MAF MEN1 ZMAT3 CRYBG1 PRDX4 SLC17A3 FADS2 TRIM22 RPS6KA2 APOD VWF RPIA
COL4A2 SOCS1 EFEMP2 HECA KRT7 FIS1 FMO1 DPP4 PHACTR2 HLA-DPA1 SHMT2 CLIC3 CDH5 HOXA5 SFTPC OPLAH CSK NUAK1 PAN2 CDC25B CSTA DPYSL3 MSLN POGK PEA15
DCN AKR1C3 IGFBP2 BEX4 BASP1 LTBP2 DPYSL2 CYB5A GSTP1 RNF130 RPS4Y1 PKD2 EED MCOLN1 COL5A2 ADO DAPK1 SCD IL1RN SULF1 FEZ1 EHD3 SLC6A8 DOCK9 FBN1
FBXL12 LRP2 MICAL2 DHTKD1 TNS1 NOTCH2 LAMP3 HOPX CYP1B1 GM2A FILIP1L PLPP1 CLEC10A ST6GALNAC2 ACSL1 GTPBP8 HPGD OAS3 PTGER4 RBM38 PSAP KCTD12 RABEP2 SCUBE2 SFTPA2
TBC1D4 FABP4 THY1 DMXL1 SERPINB5 CD36 STON1 CES1 TRIM38 SEPHS1 IRS2 GPNMB FCER1A TMEM204 SC5D APLP2 CD1B GPR137B RXRA OSBPL11 CTSK EGFL6 PAK1 CCR2 NUP85
ALDH1A1 RERE ZNF589 HEBP2 CELSR1 QPCT ZNF185 SIDT2 QKI THBS2 NKX2-1 ZBED1 CD1E JAG1 ZFP36L2 ANOS1 CTSH SFTPB SLC37A4 GSTA1 GANAB SERINC5 ALCAM FRY NR2F2
SEMA4D CST3 SPRR1B PSMF1 GPX3 PRKCD RRS1 CNPY2 SPARC HBB BAD STIP1 TRIM68 LAMP1 RBCK1 CD99 MYH10 CADM1 SAMHD1 SERPINE2 LTBP3 RASSF2

Down-regulated or lower (247):
ACTR3B, ADAMDEC1, ADH5, ADORA2B, AGAP1, ANXA2, APLP1, APOBEC3B, ARPP21, ASS1, ATP1A2, ATP2B1, BCL2A1, BEX1, C3AR1, CASP2, CD177, CD69, CDC20, CDH19, CDHR1, CEACAM1, CEACAM7, CGA, CHGA,
CHGB, CHI3L1, CHI3L2, CHP1, CLCA1, CLCA4, CLIC1, CLTB, CLTC, CLU, CNOT4, CNR1, CNTNAP2, COCH, COL1A2, COL6A1, COX7A2L, CP, CSRP1, CTH, CXADR, CXCL1, CXCL12, CXCL13, CXCL14,
CXCL3, CXCL8, CYB5R4, CYBA, DBN1, DHRS9, DKK1, DLD, DLK1, DMBT1, DNAJB1, DNAJC12, EIF4E, EPS8L3, EREG, ETHE1, EYA1, F12, F3, FABP1, FAIM, FAM234B, FCGBP, FGF13, FGFR3,
FGFR4, FJX1, FLNC, FOXF1, FOXG1, GABRP, GAL, GAP43, GCG, GFPT2, GNA11, GNAO1, GNE, GPA33, GPM6B, GSE1, GUCA2A, HEBP1, HMGB2, HPCAL1, HPRT1, ICA1, IFITM1, IFITM2, IFRD1,
IL11, IL7, INSM1, ISYNA1, ITPR3, JUND, KCNK12, KCNMA1, KHDRBS3, KIF1A, KIF5C, KLF5, KRT19, KRT23, L1CAM, LEFTY1, LOXL2, LTF, LYPD1, LYPLA1, MAB21L2, MAGEA1, MAMLD1, MAN1A1, MCTP1,
MKNK2, MLF1, MMD, MMP1, MMP7, MMP8, MMP9, MS4A12, MSX1, MT1E, MT1F, MT1G, MT1H, MT1HL1, MT1M, MT1X, MT2A, MTA1, MYBPC1, NAMPT, NCKAP1, NMNAT2, NPY, NR1D2, NR2F6,
NRIP3, NSG2, NUTF2, NXPE4, OARD1, OAT, OLFM1, OLFM4, OXA1L, P2RX5, PADI2, PCSK1, PDE8B, PEG3, PENK, PGBD5, PLAC8, PLAT, PLAUR, PLIN2, PLIN3, PLK2, PLP1, PLPP2, PODXL,
POPDC3, POU2AF1, PPM1H, PPP1R11, PPP1R1A, PPP2R2B, PRKAR2B, PROM1, PRR7, PTGER2, PTP4A1, PTPRN2, RBP1, RCAN1, RIMBP2, RLF, RND3, RNF167, RPA3, RRAGD, RTN2, S100A9, SAMSN1, SCD5, SCG2,
SCG5, SDC2, SELENOP, SERPINA1, SERPINA3, SERPINA5, SERPINB1, SERPING1, SHB, SLC25A14, SLC26A2, SLC26A3, SLC2A5, SLC35F2, SLC35G2, SLC5A6, SLPI, SOX9, SPRY2, SPRY4, STC1, STK26, STMN2, STUB1, SYNM,
TAC1, TEX10, TF, TGFB2, TM4SF1, TMEM158, TMEM45A, TMOD1, TNNT1, TOM1L1, TPBG, TRH, TRIM2, TSPAN13, TSPAN7, UBE2J1, UBQLN2, UGT2B17, VASP, ZG16, ZMYND8, ZNF580
